# Psoriasis Skin Biopsy (lesion) GSE47944

Organism: Homo sapiens
Source: Enrichr library RNA-Seq Disease Gene and Drug Signatures from GEO
Set type: genes differentially expressed between conditions of a GEO RNA-seq study
Resource: http://www.ncbi.nlm.nih.gov/geo/

Up-regulated or higher (498):
TYMP, PLA2G4B, FBXO9, CDH1, PLA2G4E, FCHSD1, GPR15LG, MFHAS1, S100A2, KRT14, KRT78, HEPHL1, GJA1, IGSF3, DDI2, ABCC1, EIF5A, PGK1, SLURP1, FAM43A, PLA2G2F, MKI67, TUBA1C, COL4A2, ELL2,
LYPD3, GDA, AQP3, ARG1, PABPC1, ALOX12B, RRM2, MAT2A, EHBP1L1, GJB2, DSC2, PYGL, TGM1, SPTSSA, RAN, IVL, LCE3E, ELOVL7, PRSS23, HIGD1A, IGFBP4, HLA-B, CKMT1B, GRHL3, GSDMC,
OASL, SLC40A1, PLA2G4D, DDX21, B2M, ACTR2, S100A7A, STAT1, SAMD9, ATP11B, PIM1, ATP1B3, DBI, COL6A3, LCN2, NDST1, IFIT1, HLA-C, SERPINF1, LY6D, OAS2, MYH9, SEMA4B, ITSN2, HERC6,
ALDOA, RIGI, ASPRV1, CTSK, STAT3, APOL1, LRRC8B, CNFN, HMGCS1, IFITM3, CDH3, HLA-A, CTC-518B2, APOL6, TAP1, SQLE, RNF213, SOX7, TXNDC5, AFAP1L2, KLK13, GLTP, CASP14, CLCA2, SLC39A6,
SLC7A1, GSTA4, HTRA1, PRRG4, ABCA12, DUOXA1, NAPA, WARS1, REL, ATP6V1B2, SAT1, ROBO1, MAPKAPK3, MPZL2, RPS6KB2, KRT80, NPM1, ACP5, SLPI, GBA1, WFDC12, POM121, SFN, RAB25, XAF1,
TMEM86A, COL4A1, HELZ2, KRT5, TUBB6, ATF4, CDSN, DTX3L, RHCG, LAMB1, TNFSF10, GJB6, TCHH, CD68, IMPA2, MMP11, ZNF770, RSAD2, DIO2, HDGF, CLCN3, COL18A1, ATP1B1, EIF2AK2, RNF144B,
ST14, PLTP, GRN, GBP2, MXD1, CTSD, CTSC, HR, QSOX1, NFKBIZ, NIPAL4, KRTDAP, GPT2, SOD2, DDX60L, TLE3, GLUL, CSTB, SBSN, ACP7, C6orf62, YWHAZ, CKMT1A, RAB10, DEFB4B,
OAS3, LARP1, EEIG1, SLC16A10, HECTD1, ATP5F1B, KRT17, NUCLEOLIN, PPIF, BZW1, COL6A2, IGFBP3, KRT6C, GNA15, OSMR, ACP3, CSTA, LYZ, TC2N, KRT16, TNC, FSCN1, FBXO45, FN1, SLC7A5,
IDE, ATP2A2, STAT2, PLK2, MMP14, PML, ADAR, ATP6V1C2, CYP4F22, CPXM1, S100A9, GM2A, LRATD1, NAMPT, TRIM25, GBP1, DUOX1, FGFBP1, ALDH2, CFB, CTSB, KPNA2, KLK7, LGMN, COL1A1,
LUM, PGAM1, PRRC2C, COL6A1, SHC1, ATP10B, TJP2, TMEM45B, RNASE1, TAOK1, SLC2A1, SLC6A14, MAP4K4, THBS2, VSIG10L, TMEM45A, BICDL2, GPX3, CD47, PTGER3, LAD1, CYCS, RNF152, KRT1, NDRG1,
SBNO2, TPM4, MINK1, MMP2, NID1, DSC3, COL1A2, IL4R, SCNN1A, PARP14, SPRR2A, NT5C3A, SLC23A2, PPIA, TMOD3, MPZL3, BMAL2, IFNGR1, FAM110C, FRMD8, CFL1, EIF4A1, SERBP1, GARS1, ZDHHC21,
HMOX1, FABP5P7, CD36, SPRR2G, GAPDH, PLBD1, ENDOU, GGCT, EIF4G2, PMEL, TRIM14, TOP2A, SULT2B1, RALGPS2, CRYBG1, IFIH1, CALR, ATP6V1G1, CNOT1, IFITM1, KYNU, SPRR2B, TMEM79, HLA-DRA, IL36G,
FABP5, VCP, SPRR2E, EIF5, WNT5A, IFI44, COL5A1, AOX1, LGALS3BP, GSDMA, PARP9, S100A16, CARHSP1, S100A14, MAST4, LRP10, AKR1B10, JUP, NAA50, AEBP1, TPBG, SREBF2, PXDN, ENAH, PKM,
POLR2A, DEFB4A, LMO7, MYO5A, TOP1, PKP3, CANX, EIF4A3, LTB4R, SPRR1B, LYPD5, CMTM6, TMEM184A, HLA-DQA1, ALDH3B2, LDHA, CAPN1, TRIP12, CCDC85C, CALM1, NLRX1, KIAA1217, TGM3, HAL, KRT10,
HLA-E, PPARD, PRSS27, EPHX3, ADAMTS2, MACROH2A1, TREX2, IFI44L, PODN, S100A11, PI3, MX1, NCCRP1, EHF, FTL, DNAJC5, TCN1, CALML3, HRH2, IFI27, HLA-DRB1, TMEM123, KLF3, CERS3, CHI3L2,
HK2, SERPINB4, DNAJB6, FAT1, PRDM1, PTBP3, DDX60, CALML5, SFPQ, YWHAQ, SERPINB13, CDC25B, MICALL1, CRABP2, IGFBP7, CD24, PLA2G2A, HIF1A, SFRP2, PI16, MAPK6, CPA4, CKAP4, GSTP1, MYO1B,
SLC5A1, EGLN3, THY1, GRHL1, LAMP3, SERPINB3, TP63, KLK8, STEAP4, SPRR2D, THBS1, PPL, HNRNPA2B1, ENO1, C1R, CD93, MYO1E, SPARC, CSNK1A1, TMEM154, SERPINB12, HSPG2, TWF1, LAP3, SLC25A5,
COL5A2, CNN2, TAP2, CD44, P4HB, PLAT, SGK1, SMPD3, ANGPTL4, KRT6B, TRIM22, IFIT3, EPHA2, ATP12A, PPIB, FURIN, CTSA, TMEM165, OAS1, EIF6, IFI16, HPSE, LCE3D, IL36RN, IRF7,
SLC6A6, RIN2, LYNX1, HLA-DPA1, C1S, IRF9, COL3A1, SPRR1A, MX2, PDZK1IP1, DSG3, EPN3, UGCG, RAB31, UBE2L6, LIMA1, EREG, PGM2, MKNK2, ADIPOR2, PSMD2, S100A7, ATP1A1, SPTLC2, KLK10,
SACK1A, LCE3A, PLCXD1, SLFN5, TPI1, S100A8, ZC3H12A, SPRR2F, ELOVL4, TYRP1, MARCKS, KRT38, SDR9C7, GGH, EIF4H, KLK6, MYD88, RCC2, CD74, IFI6, KCNK6, PPP4R1, LTF

Down-regulated or lower (498):
MYH11, DST, ACSL1, PTPN13, RPL34, AL513122, CTNND1, SERPINB5, DNAJB2, MAP4, TMEM43, ELN, RPL9, CTNNB1, CAVIN1, MT-ATP8, AADACL3, AHNAK2, RPS13, PGRMC2, IL37, MUCL1, EFEMP1, TUBB, MED13L,
TLE5, AQP1, VIM, KPRP, PKP1, TMBIM1, PRELP, NUMA1, CST6, APP, C14orf132, SORBS1, CCND1, LRP4, POSTN, RPLP2, RPL35, AZGP1, EIF4B, EPPK1, LAMA5, CTSV, TIMP2, EIF4A2, RPS25,
MTURN, PTMA, HSPA1A, MT-ND4L, CFD, CCDC3, ALDH3A2, KLF10, PMP22, ACTN4, LCE1C, GNB1, CFH, TMBIM6, APMAP, MXRA7, DHCR24, MFSD2A, LORICRIN, RTN3, FLNC, EMP1, RPS15, DGAT2, CRTAP,
C1orf21, RPL6, NR1D1, KLF6, RPL30, NDFIP2, EEF1G, RPS16, APOE, RPL11, RPSA, RPS17, RPL7, RPL23AP42, DPYSL3, RPL7A, FOS, RPL24, TSC22D3, RP11-572P18, SYNE2, TEF, EIF1, TACC2, MEGF9,
TUBA1A, CRIP2, IQGAP1, MCC, ANXA8L1, PRG4, LGALS7B, ACTA2, SMARCA2, RPL15, SON, RPL21, FADS2, KIAA1671, SMG1, HSP90AB1, EEF2K, SPRR4, PTPN14, SYNE1, MEF2A, RPL29, MTCO3P12, TUBB4B, LANCL1,
FBLN1, PYGB, PLEKHG5, NOTCH2, RPL17, CRIP1, TNS4, FLNB, RPL5, RPL22, ZFP36L1, LAMP1, BICD2, PJA2, TACSTD2, FLNA, ARHGEF12, MT-ND1, CAST, NOP53, RPL18, NCOR2, S100A6, RPL4, MGST1,
RPS20, GNG12, SPARCL1, HOPX, CXCL14, IFFO2, FASN, REEP5, TNS1, RPL14, RPL18A, DEGS1, MT-ATP6, EGR1, ITGB5, CRY2, KRT77, LCE2B, TLN1, DSP, RPS8, HSPA1B, IL20RB, DES, MIDEAS,
RPS23, EEF2, FCGBP, MT-CO1, AWAT2, SOAT1, ADAM15, RPS11, MXRA5, TGFBR2, FLG2, VAMP2, MYH14, LMNA, SPTAN1, SQSTM1, COL7A1, TINCR, CLEC3B, TAGLN, JUN, AFF1, MSMO1, FOSB, KLF13,
TPM1, MACF1, LGALS3, MT-CO2, GJB3, LCE1B, PLEC, CNN1, ANXA2, NACA, COL17A1, MT-ND4, RPL13, RPL28, RPL41, FHL1, ANXA8, MT-ND3, RPS18, RPS15A, PRPF8, PIK3R1, CD81, ACSBG1, LCE1A,
PSAPL1, WASF2, CAT, RPL37A, IL34, TMEM164, TOM1L2, BOC, CSRP1, SLIT3, FAR2, CD9, NFIX, TPPP3, PLIN4, HSPA2, MFAP4, MEGF6, RPL27A, RPL19, LY6G6C, PRRC2B, NFE2L1, HDAC5, RPS27,
ANXA11, RPL12, RGMB, KCTD12, CSDE1, TMSB4X, ZDHHC9, TNFRSF19, GSN, CAV1, RPL36A, CRAT, LIFR, RPS2, APOD, RPL13A, GAN, ESYT2, RHOB, PDZD2, ATP2B4, MT-ND2, RPL3, UBC, SKI,
MFAP5, SUN1, PPP1R14C, THRSP, RPS12, SCARA5, EIF3E, LSP1, ZFP36L2, CD59, CCNI, EEF1A1, KLK5, KAT6A, KLF5, MPRIP, PTPN21, SCEL, PER1, TPM2, H3-3B, DCD, TXNIP, SCGB2A2, PEBP1,
DMKN, TUBA4A, NHSL3, NBL1, GAS7, PDCD4, KRT79, PLPP3, PPDPF, ANKRD33B, LTBP4, EIF3L, RPL27, SDC4, GAS6, AGPAT3, HSPB1, RPL37, RPS19, MAFB, CLDN4, MTRNR2L12, RPL23A, PM20D1, KRT23,
CRYAB, RPS27A, MT-CYB, TNXB, RPL31, RPL26, RPS4X, FLG, TUBA1B, EXOC6B, PPP1R13L, SYNPO2, RPL35A, ITPRID2, RPS5, MLXIP, HDLBP, RPS24, LCE5A, ABLIM1, CDHR1, SUN2, PTMS, RAPGEFL1, RXRA,
PALMD, RPS14, MYLK, EZR, NFIC, AHNAK, TGFBI, ITPR3, FOXN3, UTRN, UBTF, PLS3, RPL36, DUSP1, KRT15, RTN4, MYL6, SERPINA12, RPL10A, CYB5R3, RPS10, ITGB1, TMEM254, WNK1, MT-CO3,
FADS1, MTRNR2L1, H6PD, FABP7, GLUD1, EFNB2, RACK1, PTPRF, CLDN1, SPTBN1, RPS6, CYBRD1, RPL23, ANKH, TUFT1, MGP, CTNNBIP1, GATA3, ITM2A, RPS7, EPN2, MT-ND5, IGFBP5, NEBL, ANXA1,
GNAS, PAM, IRF6, COBL, CLSTN1, SELENOW, VPS13D, DDR1, CCDC80, POF1B, SERINC1, SVEP1, ANO1, COL12A1, CADM3, CTNNA1, SYNM, LEPR, FGFR3, ACTG1, CIRBP, RPLP1, JAK1, GJB4, DSTN,
CILP, PLCH2, RAB5B, SYT8, TGFBR3, RPS3A, APCDD1, PARD3, GATM, MT1X, MT-ND6, ACTG2, GPNMB, OLFM2, KANK1, KPLCE, ACTB, TRIM29, RPL10, ALOX15B, CD34, TBC1D9B, RPS3, SDC1, ST13,
DYNC1H1, KLF4, ERBB3, PERP, GPC1, GTF3C1, PRXL2A, INSIG1, HSP90AA1, YBX3, RPLP0, SPTBN2, S100A10, RORA, HUWE1, IDS, CKB, ADH1B, MTRNR2L8, DCT, ELOVL3, SRGAP2, SH3BP2, MYL9, HNRNPA1,
PLIN2, CERS6, JUND, PTGS1, DCN, CH507-42P11, EGFR, RPL38, PKD1, RPL32, CHP2, LCE6A, ID4, SEC14L6, UBR4, DSG1, CAMSAP3, MATN2, IRF2BP2, TIMP3, OLFML2A, RPL8, EPHB6

Study: GSE47944
